Organism: Homo sapiens
Source: Enrichr library LINCS L1000 CRISPR KO Consensus Sigs
Set type: genes differentially expressed after knockdown, knockout, mutation or overexpression of the named gene
Resource: https://maayanlab.cloud/sigcom-lincs/#/Download

Up-regulated or higher (246):
ABCC3, ABCG1, ABHD17A, ACADVL, ACTC1, ACTN4, ADGRF5, ADORA2B, AGR2, AKT1, ALDH3A1, ALDH3A2, AMACR, ANKRD10, AP5M1, APMAP, APOC1, ARID1A, ASPM, AUTS2, AXL, BCAT2, BCHE, BIRC5, BTBD3,
C1QA, C1QB, C3, CCL19, CCNF, CCNL2, CD163, CD320, CD48, CD8A, CDC25B, CDK19, CENPF, CHAC1, CHI3L1, CIT, CNPY3, COL6A3, COLEC12, COMT, COPS7A, COXFA4L2, CPA3, CSK, CST7,
CXCL10, CXCL9, CYB5A, CYP2J2, DAPK1, DDX11, DHX15, DLC1, DMPK, DNAJA3, DNM1, DNMT1, DPM3, DUSP2, EDRF1, EFNB2, ELN, ELP1, EMID1, EML3, ENO2, ENPP2, EZH2, FADS2, FAM13A,
FAM193B, FAM3C, FANCL, FASN, FBLN1, FBN2, FGFR3, FIS1, FLOT1, FOXF1, FOXM1, FSTL1, G6PD, GCLC, GGA1, GJA1, GRAMD4, GSAP, GSTA1, GSTA4, GTSE1, GUSB, GZMA, GZMK, HDHD5,
HGS, HMG20B, HMGB1, HMGB2, HMGB3, HNRNPR, HOPX, HOXA10, HP, HPGD, IDO1, IGFBP4, IKBKE, IL2RB, IMPA2, ITGB2, KANK1, KANK2, KIF20A, KLRK1, KRT17, LAMA4, LAPTM4B, LGR4, LGR5,
LMNB2, LUC7L3, MAGED1, MAP3K6, MAP7, MCM3, MCM5, MED24, MEST, MET, MID1, MKNK1, MPC2, MRGBP, MTA1, MTCL1, MYH11, NCOR2, NEK2, NNMT, NT5DC2, NUCB1, NUP205, NUSAP1, OGDH,
P4HB, P4HTM, PAXIP1, PERP, PHACTR2, PIAS3, PILRB, PKM, PLA2G7, PLCB3, PLPP3, PLXND1, PMF1, PMP22, PNISR, PNKP, POLR2B, PPIC, PRC1, PRDX2, PRF1, PRL, PRPF8, PTCH1, PTGES2,
PTN, RASA1, RBFOX2, RBM10, RBM14, RBPMS, RGS1, RHOA, RNASE1, RNH1, RPA1, RXRA, S100A2, SCD5, SCGB1A1, SDF4, SERPINB3, SFN, SFTPA2, SFTPB, SFTPC, SFTPD, SKP2, SLC1A3, SLC29A1,
SLC37A4, SLC6A8, SLCO2B1, SLIT2, SMC1A, SNRNP70, SNRPB, SPON2, SRC, SSX1, SUV39H1, TARDBP, TBCD, TENT4A, TFF3, TGFB1I1, TGFBI, TGM2, TIMP3, TMEM158, TNC, TNS3, TOP2A, TP63, TPI1,
TPSAB1, TPSB2, TRIM28, TRRAP, TSC2, TSEN2, TSKU, TSPAN12, TUBB, TUBB4B, TYMS, U2AF2, UBA1, UBE2S, UBE3C, UCKL1, USP7, VCAM1, WDR6, XYLT1, ZBTB20

Down-regulated or lower (244):
IFI27, GOT1, RIPK2, TFPI2, FOSB, LMCD1, ARFGEF1, GNG5, DIO1, MRPS16, CRABP1, NOLC1, TPD52, ANXA3, VTCN1, DYNLT3, LSM5, HOMER1, GULP1, BAMBI, CDKN1A, RBM34, TSPYL5, DNAJB1, MFAP3L,
SCGB2A2, DEFB1, MICB, RRAGD, PSAP, FNTA, UCHL1, MARCKS, PF4, SAT1, GOLM1, IFIT1, ATP6V1H, EVI2A, CSGALNACT1, ARMCX2, ACAA1, RNASET2, CA2, CLEC11A, PRR13, MT2A, EIF5A, ALCAM, OAT,
ALDOB, HPD, LY75, RGS10, CXCL8, RCN1, EEF1A2, TFDP2, TRIM22, BID, OSBPL9, ANK2, BLNK, TIPARP, CLTB, SHOC2, MCL1, MRPL18, SP100, RAP1GAP2, ANXA1, SERPINB2, TUBB2A, CDV3, IL6ST,
MT1F, KLF6, ISG15, PRKACB, BIRC3, CLDN10, YPEL5, TM4SF1, CAST, CCDC6, ATIC, TUBB2B, LRRFIP1, CRABP2, KCNJ16, G0S2, MAP1LC3B, MT1G, HSPD1, DHRS2, SCUBE2, FKBP5, ISG20, PPBP, ADD3,
PDIA3, BEX4, ABAT, PNMA8A, CPE, VNN1, DLK1, HSPH1, PPIF, CXCL12, TERF2, SLC2A10, MX1, RCAN1, IFI44, PLLP, PTX3, OGA, FOXO1, MT1HL1, PPP1R16B, SCGB1D2, WIPI1, HSD11B2, SELL,
GPM6B, MT1M, PTP4A1, GABRP, AZIN1, ZNF165, HSPE1, SLC39A4, ASS1, PRKAR2B, CLIC5, SLC12A1, SCGB2A1, SERPINA3, PDCD4, RBP1, SLC1A1, DKK1, ATP6V0B, TP53I3, TSPAN8, ARG2, ABHD5, UCP2, SH3YL1,
ESRP1, PEG10, GCA, NMI, VCAN, SFRP1, ATF3, ZBTB10, ELF1, GSTM3, KRT23, QPRT, MT1H, SGCE, OPTN, UMOD, DNAJC12, HS2ST1, IFI6, PNMA1, CHST15, MAL, DNAJC6, LEFTY1, KRT19,
SCG5, PADI2, TACSTD2, MAP4K4, PMAIP1, PEG3, CALB1, MT1X, AOC1, NGRN, OLFML3, GREB1, RRS1, AKAP12, RAP1B, KLK10, CFB, MPC1, S100P, LCN2, CCN2, MME, SPATA2L, STAR, ZMAT3,
TIMM22, SRPX, AHCY, IRF7, CAB39, AREG, WBP1L, NT5E, AK4, CRYAB, IFIT3, PDZK1IP1, DNAJB4, LY96, EPCAM, FAM171A1, NSG1, LMO2, RNF144A, SST, CLDN7, SERPINA5, ALB, ZFP36L2, TREM1,
EIF5, HSPA1A, RASSF2, THBS2, DAXX, EIF5B, MT1E, BST2, KIF5C, TF, NUDT4, PROM1, VAPB, SSBP2, PCSK1N, DCN, CLDN8, COLEC11, HSPA6

Set: LBP
